# Thrb d337T mutation - dominant negative mouse GSE3067 sample 2435

Organism: Mus musculus
Source: Enrichr library Gene Perturbations from GEO
Set type: genes differentially expressed after knockdown, knockout, mutation or overexpression of the named gene
Resource: http://www.ncbi.nlm.nih.gov/geo/

Up-regulated or higher (257):
5430421B17, Abca8a, Abcc9, Acadsb, Ackr3, Acta2, Akap12, Akr1a1, Aldh6a1, Apobec2, Apoo, Arln, Asb11, Atf1, Atf4, Atp5f1e, Atp5pf, Bag3, BC094435, Bex1, Bgn, Bnip3, Btg2, C3, Capns1,
Ccn1, Ccn2, Cd81, Cebpd, Chchd1, Chchd2, Chmp5, Cirbp, Cish, Clu, Cnksr3, Corin, Cox14, Cox4i1, Cox6a1, Cox8b, Csrp3, Cst3, Ctbp1, Cxcl1, Cxcl2, Cyc1, Cytl1, Dcn, Ddx3x,
Ddx5, Dek, Dkk3, Dmac1, Dpt, Dpysl2, Dstn, Ech1, Eef1a1, Efhd2, Egr1, Ehd4, Eif2s3x, Eif4a2, Emc3, Eno3, Erdr1x, Fau, Fbxo21, Fgl2, Gdpd3, Gja1, Gm10221, Gm10269, Gm10335,
Gm11702, Gm12191, Gm13430, Gm19579, Gm5805, Gm6402, Gpx1, Gpx3, Gsn, Gstp1, Gvin1, H1f2, H4c3, Hint1, Hmgn2-ps1, Hnrnpk, Hspa1a, Hspa1b, Icam1, Idh3b, Ier3, Ifitm2, Ifitm3, Igfbp3, Igfbp4,
Klhdc1, Klhl9, Ldha, Lmod2, LOC100048552, LOC100503721, LOC630855, Lsm3, Lum, Ly6a, Lyz1, Map1lc3a, Mcl1, Mettl9, Mgp, Mgst3, Morf4l1, Morf4l1-ps1, Mpc1, Myh7, Myl4, Myl7, Myl9, Myom1, Myom2,
Myoz2, Myzap, Naca, Ndufa1, Ndufa6, Ndufb11, Ndufb4c, Ndufs1, Ndufs3, Ndufs8, Nexn, Nfkbia, Nme2, Nnt, Nppa, Nppb, Nsfl1c, Nudt3, Obscn, Ogn, Pacsin2, Pah, Parm1, Pcbp1, Pdcd5,
Perp, Pgk1, Phlda1, Picalm, Pigp, Pkp2, Plagl1, Plekhb2, Polr2i, Ppia, Prdx2, Prg4, Prpf19, Psma2, Psmb6, Ptgr3, Ptma, Rab11fip5, Rabac1, Rasl11b, Rbm20, Rbm3, Retreg1, Zfp36, Rpl10,
Rpl10a, Rpl13, Rpl14, Rpl17, Rpl17-ps10, Rpl18a, Rpl19, Rpl22l1, Rpl23a, Rpl24, Rpl26, Rpl27a, Rpl3, Rpl31-ps12, Rpl31-ps17, Rpl32, Rpl34, Rpl35, Rpl35a, Rpl36, Rpl37a, Rpl38, Rpl7, Rpl7a, Rpl9,
Rplp1, Rplp2, Rps14, Rps15a, Rps16-ps2, Rps17, Rps18-ps6, Rps21, Rps23, Rps26, Rps27a, Rps27rt, Rps3a1, Rps5, Rps6-ps4, Rps7, Rps9, S100a6, Sdhd, Selenop, Septin7, Serpina3n, Serping1, Sfr1, Skp1,
Slc38a2, Sln, Smdt1, Smpx, Snrnp27, Snx17, Socs3, Sord, Sox4, Sparcl1, Srsf5, Tent5a, Tma7, Tmbim1, Tmem176b, Tmem182, Tmem223, Tmem259, Tnfrsf12a, Tnnc1, Tuba1b, Twf2, Ube2e3, Uqcr11, Vamp8,
Vdac2, Vim, Vwf, Wasf2, Xirp1, Xist, Zfp36l1

Down-regulated or lower (343):
Bcam, Elob, Sult1a1, Ftl1, Adh1, Fabp3, Dhrs7c, Eif4a1, Actc1, Ivd, Mapkapk2, AY036118, Mylk3, Epas1, Mylk4, Mrpl4, Acat1, Ethe1, Hbb-b1, Rfk, Acads, Zfp106, Aqp1, Myl3, Ywhae,
Mlip, Me1, Ndufb6, Ptgr2, Cat, Actn2, Dync1li1, Igkv6-23, Actb, Tcim, Rhobtb1, Tubb2a, Coq2, Dbi, Oxct1, Slc35f5, Psmd8, Rab28, Mcfd2, Endog, H2bc4, Tfb2m, Uqcc6, Echs1, Txnip,
Dlat, Ptgds, 2900057H02Rik, Hjv, Acadm, Nudt4, Myl2, Pomp, Clic5, Pdlim5, Tmem144, Cdk2ap1, Mcee, Slc2a4, Scn4b, Cdc34, Tmem38a, Suclg1, Fth1, Tmem147, Cidea, Myot, Mybpc3, S100a10, Gm4076,
Lynx1, Ddit4, Cox17, Tecrl, Ctsb, Ndufs2, Qdpr, Flnc, Pdhx, Tnnt2, Rbp7, H3f5, Slc25a5, Mtus1, Dgat2, Gm2710, 6720475J19Rik, Nrap, Tle5, Tgoln2, Maged1, Mypn, Calm1, Tsc22d1, Bri3,
Eif5a, Rheb, 3930401B19Rik, Ankrd23, Mrpl12, Etfdh, Pnpla2, Ndufa5, Rpl8, Srxn1, Cryab, Mrpl45, Bsg, Serpine1, Nedd4, Snta1, Casq1, Ucp3, 1200016E24RIK, Ftl2-ps, Herpud1, Got1, Tpt1, H3f3b, Iigp1,
Tns1, Hsd11b1, Mgll, Hnrnph3, Acad11, Ubb-ps, Jagn1, Isca2, Hsp90b1, Suclg2, Cs, Eif1b, Mb, Akr1b1, Hacd1, Sgk1, Mrpl18, Hnrnph1, Bag2, Fhl1, Ca14, Gapdh, Alas1, Psmd2, Dag1,
Psap, Mtch1, Hspb8, Dynll1, Phb1, Tspan3, Gabarapl1, Gbp6, Cox6a2, Aldh1a1, Strip2, Prnp, Fhl2, Rpl13a, Tomm40, Ccng1, Tmem50b, Cox7a2, Casq2, Tuba8, Angptl4, Hspa8, Scn5a, Spop, Txn2, Coq10b,
Uqcrc1, Mbd1, Tmod1, Ctsd, P4hb, Gm16374, Ctla2a, Hspb6, Sh3bgr, Hccs, Gsto1, Cdkn1a, Mdh1, Fsd2, Ppif, Mrpl40, Hba-a2, Chchd10, Gpihbp1, Myl1, H2-L, Ly6c1, Hsph1, 1200015M12Rik, Mlf2,
Gm10336, Sqstm1, Serinc3, Alkbh7, Nqo1, Flot1, Nos3, Ell2, Cdc123, Vegfb, Rasl10b, Rps13, Trim54, E430024C06RIK, Gm12508, Aifm1, Bdh1, Sgcg, Pdha1, Cpt2, Tnni3, Gnb2, Cfl1, Pgam2, Noct,
Creg1, Sox18, Pkm, Prdx5, Ddx3y, H2bc22, Atp6v1f, Esam, Depp1, Dusp1, 2310061I04Rik, Gbp10, Hsp90ab1, Plbd1, Bod1, Cd74, Atp5f1b, Hspd1, Hspb7, Dynll2, Atp5pb, Sar1a, Glul, Sgcb, Etfa,
Optn, Rps27l, Ltbp4, Doc2g, Lrtm1, Uqcrb, Wnk1, Ndufs6, Jpt1, Fastk, Mrpl24, Tmco1, H2-K1, Ghitm, Slc25a13, Mcf2l, Srl, Klf4, Msrb1, Mrpl20, Arl6ip5, Ppa2, Tax1bp3, Plin3, Rsrp1,
Sgta, Pmpca, Gm3150, Klf2, Tmem70, Lamb2, P4ha1, Bckdha, Rhot2, Pea15a, Pmp22, Acaa2, Amd1, Isca1, Aplp2, Pln, Ckmt2, Plin4, Map7d1, Hibch, Dnaja4, Ndrg2, Rnf128, Arf1, Sun1,
Sorbs1, Cox5a, Mfn1, Tmcc3, B2m, Pgm5, Igtp, Rpl3l, Asb8, Dsp, Nedd8, Hnrnpa2b1, Hk2, Mknk2, Acta1, Wdr45b, Sptan1, Adprhl1, Drap1, Hsp90aa1, Cd59a, Immt, Coq5, Sem1, Gaa,
Cldn5, Hsbp1, Ciao1, Scamp3, Penk, Card19, Myh6, Gm6788, Dapk1, Eif4g1, Pfkm, Cop1, Clic4, 3000002C10Rik, Tsc22d3, Mrps18a, Mrps23

Study: GSE3067
